MYC KD HUMAN GSE5823 CREEDSID GENE 136 UP
Homo sapiens, ChEA3 benchmark signatures

Content: genes that go up after a single transcription factor is knocked out, knocked down or overexpressed (GEO study)

Genes (257):
LINC00467, MAP3K7, PTPN1, GALNT4, LHX4-AS1, POM121L10P, PPP1R3E, NSUN5P1, SPIN2A, HYAL2, RBMX2, ATR, NRTN, SOX14, INHA, GREM1, ING1, B3GNT2, CDK16, GPR88, SLC66A3, TP53AIP1, ERP44, ZCCHC8, CIB2,
L3MBTL2, TDRD9, CALCOCO2, PRKDC, C2CD5, EFNA5, AFF2, GRB14, TUBA8, NDUFB2-AS1, CCNG1, ADIPOR1, SSR4P1, CCDC136, GLIS3-AS1, ITK, COL25A1, PHF6, RFPL2, DNAJC22, HAUS2, LINC01393, SLC8A3, ARL13B, GOLGA8A,
DEAF1, UBTD2, ZNF143, MCEMP1, ZNF804B, CABP1, IGFBP3, RRP7BP, CDIP1, HPCAL4, BOLA1, CYP20A1, YARS2, AMOTL1, ADAM3A, MZT1, HECW1, NOLC1, ARMC1, LINC00473, KDM8, KLRC1, LINC01082, SERPINE2, COPZ2,
ADAMTS15, DNAH2, LINC00628, SHISA4, TMSB15A, ASCL5, PNPLA7, DANCR, EPB41L2, SLC49A4, EFCAB6, RNF182, SSX2, DACT3, COXFA4, WDR87, KLRC4, ADCY2, ZNF197, PTDSS1, RARRES1, SUV39H2, SRPX, TOR3A, NICN1,
EIF2A, CAMSAP2, SFTPB, CDC42, ARC, CLDN16, TBC1D8, GORAB, CEBPB, TEX19, USP16, RUBCNL, PCGF5, KLRA1P, ERMP1, SMYD5, TOGARAM1, GINM1, RAB3IL1, CFAP20, DIPK1B, FCAR, NOP10, NVL, RNF128,
ZNF221, PRR19, GJA9, ILF3, DAAM2, UQCRFS1, ALDH1L2, F11-AS1, TMA16, DNAL1, EBF4, RMI1, MICOS10, DUS3L, ATP13A3-DT, FNDC3B, SYNE3, CRB2, NTF4, IRF2BPL, IGF1, ARHGAP32, OPRPN, NR2F1, ZDHHC5,
GNG2, CTDP1, SCARF1, DCAF12L2, GPR84, VPS37A, IL17D, ASXL1, TPRG1L, TUSC1, NTAN1, CCDC63, HOXA9, FRMPD1, RSPH6A, CBFB, IGF2, LILRA4, KLK15, PTS, ZNF646, RNF121, C1QBP, PCDHB15, ASH2L,
WNT7B, BEND6, TDRD5, ZNF709, ADGRB1, SIX1, METTL18, FAM204A, GASK1A, CLGN, CTAGE11P, HCG18, UBC, RPL21, LPAR5, ITGA4, FGF6, OR8D2, HCG27, IRAG1, TMEM128, FBXO4, MEOX2, HILPDA, LGALS13,
TLL1, BARHL1, ELOA3P, LINC00563, ZNF286A, TTTY11, STOML3, SPATA45, HSDL1, MPV17L2, GRIA1, PEX3, POMT1, SEZ6L, ZNF354C, MYO1E, LRFN3, GLYAT, ROBO4, LINC00327, DPY19L2, BRDT, TBX1, RCVRN, NFYB,
TRUB1, GPATCH11, USP27X-DT, NPDC1, CCDC12, MRI1, LY6H, TMSB4Y, MORN5, PSMG2, EP300-AS1, TULP4, IL26, KLHL23, H3C1, OLFM4, VWA8, LSR, REG3A, TATDN2, DNAAF2, RAP1GAP2, TRABD, SPATC1L, TMEM61,
OR2J3, BMS1P1, IQCH-AS1, HYI, PLEKHF1, PIP4P2, HTN3
